Organism: Mus musculus
Source: Enrichr library RNAseq Automatic GEO Signatures Mouse
Set type: genes differentially expressed between conditions of a GEO RNA-seq study

Up-regulated or higher (250):
Caps2, Bcl2l1, Hexim1, Zfc3h1, Tnfrsf13c, Nup210l, Fxyd5, Stk10, Ahi1, Brd2, Cfl1, Dynll2, Tagln2, Eno3, Impdh2, Flna, Etv5, Gm45038, Glul, Rraga, Eif4a2, Nufip2, Prdm2, Sertad1, Ctse,
Diaph1, Sik1, Gnl2, Chka, Zpr1, Paf1, Ctsc, Mtch1, Lmf2, Glud1, Inka1, Marcksl1, Mybbp1a, Slc5a3, Fnbp1, H2bc11, Ubqln2, Nherf1, Ubfd1, Jun, Klhl21, Smim3, Ube2s, Flnb, Zfp622,
Thap12, F2r, Slain1, Chchd2, Exosc6, Bex1, Slc7a5, Fmnl1, Ugt1a8, Cd34, Bicd2, Cltb, Gata2, Pag1, Tnf, Hook1, Taf1d, Gpx1, Lrtm3, Dnmt3b, Nefh, Ywhaq, Ikzf2, Cebpz, Ier2,
Gem, Baiap2, Pno1, Dusp5, Ppif, Spag5, H1f10, Raly, Tob2, Tubb4b, Zfp664, H2aj, Dok2, Nifk, Mttp, Itih5, H2ac6, Slc3a2, Hsp90aa1, Nfe2, Nfkbia, Junb, Cotl1, Cdk9, Tob1,
Mycn, Pim3, H2ac20, Wdr1, Slc7a6, Zbtb41, Nol6, Relch, Sirt1, Gm12715, H1f2, Ccnd1, Plec, Cdkn1a, Calr, Meis1, Epop, Dusp2, Vasp, Ddx31, Slc22a3, Pkm, Shmt1, Rrs1, Ilf2,
Fkbp1a, Gcnt2, Tgoln1, Nop56, Rbm15, Esyt1, Cbfb, Gm42927, Mknk2, Fasn, Tfip11, H4c16, Sin3b, Mcl1, Ptgs2, Gm8203, Rgs2, Actb, Nr4a2, Cpne1, H1f0, Jak1, Ski, Pdrg1, Tmsb10,
Dnajc9, Snx5, Dhx33, Ankrd13a, Hlf, Prkca, Ripk3, Prrc2a, Las1l, Ier3, Csgalnact1, Cnnm4, Pcna, H4c9, H2ac22, Gadd45a, Cbx4, H2bc21, Srsf5, Chrnb2, Nabp1, Tmsb4x, Mrps6, Cited2, Hk2,
Mlf2, Tmem72, Id1, Elp1, Skp1, Atp1a1, Ctla2a, H2ac23, Cpsf6, Ccdc86, Phtf2, H2ac25, H2bc22, Tamalin, Ppp1r15a, Hdgfl3, Por, Als2, H2ax, Spty2d1, Rgs1, H2bc27, Tor1b, Nfat5, Umps,
Odc1, H1f4, H3f3b, Tsc22d2, H2az1, Dusp4, Zfand5, Trib1, Cavin1, Srp14, Ipo4, Nop16, Actg1, 2410002F23Rik, Ints1, Cd274, Arrdc3, Septin1, Tsnax, Gm21769, Jund, Plek, Foxred2, Pak1ip1, Mroh2a,
Hs2st1, Usp39, Kif20a, Nt5dc3, Smg8, Map1lc3b, Cuedc1, Luc7l, Zfp36, Rsrp1, Ccnt2, Ftl1, Srf, Map4k4, Psmd8, Ier5, RP23-413O13.1, Rbm38, Ptger3, Gm16380, Lonrf3, Vezf1, Btg1, Calm1, Gls

Down-regulated or lower (250):
Abca3, Abcb8, Abcd2, Abcd3, Add2, Adgrg7, Afap1, Ahcy, Alas1, Amot, Ankrd27, Anxa3, Arel1, Arfgap3, Arhgap19, Ascc1, Asnsd1, Ass1, Atp5mc2, Atp8b4, B4galnt1, Bace1, BC035044, Bex6, C2cd3,
C3, Calcoco1, Canx, Card9, Ccdc90b, Ccni, Ccr2, Cd27, Cd48, Cdc123, Cdc73, Celsr1, Cep131, Cep164, Cep350, Cercam, Cetn3, Chd7, Chdh, Chmp1b2, Chmp3, Ckap4, Clec12a, Cnpy2, Cnpy3,
Cops3, Coq9, Creb3l2, Csf1r, Csf3r, Cst7, Ctc1, Ctsg, Cybb, Dars1, Dctn1, Ddx17, Dera, Dnaaf10, Dnah8, Dnajc10, Dock9, Edem2, Eef2kmt, Elane, Elp3, Emc10, Enox2, Eps15, Ercc6l2,
Erp29, Etfb, Exoc6, F13a1, Faf2, Fam234a, Fancd2, Fanci, Fbh1, Ffar2, Flot2, Gabpb2, Galns, Gas7, Gclm, Gm5641, Gm6652, Gmfg, Gnpat, Golga2, Gpc1, Gria3, Grn, Gstz1, Hk3,
Hmbs, Hmgxb4, Hnrnpd, Hnrnpdl, Cpd, Hps1, Hvcn1, Dap, Ibtk, Idh1, Ifi209, Ifit2, Ifngr1, Ift140, Ift172, Igf2r, Ighm, Igsf6, Ikzf1, Ints3, Ints6, Ints7, Irf8, Itpr2, L3mbtl3,
Lman1, Lsm4, Lta4h, Macroh2a1, Magt1, Man2a1, Mccc2, Mcm6, Mdc1, Mgam, Mib2, Mpo, Mrpl24, Mrpl54, Ms4a3, Ms4a6c, Mtif2, Mtus1, Myo1f, Ncf1, Ndufa2, Nhsl2, Nkg7, Nphp1, Cnp,
Nrp1, Nsmce1, Nudt21, Nxpe1-ps, Nxpe2, P4hb, Palm, Pccb, Pck2, Pde2a, Pdia4, Pdia6, Pet100, Pfkm, Plac8, Plin3, Plxnd1, Pnpla7, Pold1, Pold3, Pou2f2, Ppa2, Ppia, Ppm1f, Ppp3cb,
Prcp, Prkdc, Prss57, Prtn3, Ptgr1, Rad50, Rasa4, Rbms1, Pan2, Rgs12, Rassf4, Rnpep, Rpgrip1l, Rps6ka2, S1pr3, Scfd1, Sdf2l1, Sec24d, Sel1l, Selenbp1, Selenos, Selplg, Setd5, Sf3b3, Sgms2,
Siae, Slc25a12, Gda, Slc28a2, Slc68a1, Slc8b1, Smarcb1, Snapin, Soat1, Sort1, Spag7, Spcs2, Spice1, Srebf1, Ssx2ip, Stom, Swi5, Tasor, Tfec, Thg1l, Thoc6, Thra, Tifa, Tifab, Timeless,
Timm21, Timm44, Tm7sf3, Tmem209, Tmem94, Tmx2, Tmx4, Tnrc6b, Tspo, Ttc7, Ubac1, Ufl1, Ufsp2, Unk, Uqcc2, Vps13c, Wdr41, Wrn, Xbp1, Yeats4, Zfp414, Zfp628, Zfp652, Zfp991, Zmynd8

Gene set: Novel Paf1C Hematopoietic Progenitor GSE117749 1
Study: GSE117749
